SREBF1
Homo sapiens, Harmonizome dataset CM4AI KOLF21J CRISPRi Gene Perturbation Atlas

sterol regulatory element binding transcription factor 1. This gene encodes a transcription factor that binds to the sterol regulatory element-1 (SRE1), which is a decamer flanking the low density lipoprotein receptor gene and some genes involved in sterol biosynthesis. The protein is synthesized as a precursor that is attached to the nuclear membrane and endoplasmic reticulum. Following cleavage, the mature protein translocates to the nucleus and activates transcription by binding to the SRE1. Sterols inhibit the cleavage of the precursor, and the mature nuclear form is rapidly catabolized, thereby reducing transcription. The protein is a member of the basic helix-loop-helix-leucine zipper (bHLH-Zip) transcription factor family. This gene is located within the Smith-Magenis syndrome region on chromosome 17. Two transcript variants encoding different isoforms have been found for this gene. [provided by RefSeq, Jul 2008] (NCBI Entrez Gene Database, 6720)

Set type: gene perturbation
Association: gene-gene perturbation associations by differential expression of gene A following perturbation of gene B
Measurement: gene expression by RNA-seq

Increased expression (262):
TMPRSS11F, UCP1, KCNJ1, DSG3, FETUB, SSTR3, SFXN3, DIRAS3, MYOM2, SPINT3, LYNX1, RIMBP2, PNMA5, SCG2, FBXL8, CTRC, SDR9C7, CD19, MUC6, CELA3A, PCDHB7, DGAT2L6, HGD, SFTPB, GUCY2D,
SLC22A7, LEP, OTOL1, CCDC83, BTBD16, PRSS22, CYP4B1, OR5A1, GALP, IRX1, RTP3, NMUR1, GMFG, CD68, CPB2, FAM216B, IL2RG, MRC1, CPLX4, OR4D9, ATG4A, LVRN, IRX4, CIMIP2C, ERVW-1,
MT4, PTH1R, GBP4, MGAT4D, ELOVL3, SPRR2A, FOXN4, SLC2A2, ABCC12, AJM1, RNF227, C1orf232, H2BK1, H3C13, RAMACL, SPAAR, SMIM35, GLYATL1B, UBE2L5, FREY1, CFAP157, MYPN, HSPA6, SH3TC1, GZMM,
OVOL3, COXFA4L2, AKR1D1, EDAR, CLDN9, MAP1LC3C, PRB3, PCDHA7, GJD2, CDK5R2, OR52E6, SLC22A8, BEST3, LGSN, GDF6, IL1R1, BLNK, PGA5, SAA4, CELA2A, FPR2, SLC25A29, NOBOX, RGS11, EIF4E1B,
NLRC3, ANKRD55, EVI2A, KLHL1, RBM25, FGR, MESP1, PCDHGB4, PRSS33, IL12B, SOSTDC1, HSPB9, ZMYND10, OR4D6, ANKRD63, HTR2B, PHOSPHO1, HGFAC, CAMK2A, PTPN22, WFDC6, AGXT2, P2RY13, KCNA5, TEKT3,
OPTC, RGCC, HRCT1, GRIN3A, CATIP, IL25, SIRPG, UTS2B, TRADD, TAF7L, APOC4, SST, MAMLD1, SMPD3, SERP2, PCDHGA3, C20orf144, ITGA8, C1orf105, IFITM10, ITPKA, COL22A1, FUT6, MAEL, ADAM20,
TMPRSS12, RBBP8NL, TBC1D21, CARD6, CETP, MKRN3, TRPM5, AGR3, CSF3R, UPK1B, NLRP7, TRPM8, GPR179, NXF2B, NAT10, COL6A6, PARP10, CHRNA9, NFIX, LY6L, DTL, CD37, TMEM38A, H2AC21, POLR3GL,
TFAP2C, UQCC2, KHSRP, PLPP2, TMEM192, HNRNPH2, CMPK2, FXYD3, KDM5B, RPS3A, GNGT1, DSEL, FRMD5, SYCE1L, APMAP, PRIMA1, CACNG2, YJU2B, BPIFC, MYT1L, PPM1A, RHOD, TUT1, ARRDC3, FANCB,
PNPLA8, USP8, INO80C, LIMS1, CCSER1, PKN3, TMEM39B, CCDC148, CPSF7, POLR1B, SYT7, BAMBI, ARHGEF5, AGRN, ZFP1, PLAAT4, SERPIND1, PLA2G4B, PTPRB, CAMK2B, H3C14, C1orf122, PIP4K2A, METTL13, ZNF561,
FSD1, PIERCE1, STXBP4, NSMF, RGL3, SMARCC1, PRRG3, QTRT1, IL4R, NPW, PDE4A, LIPG, PIGA, CERS1, CABLES2, SPINT1, NUCKS1, DDIAS, KIZ, TMEM237, NMI, RAVER2, SYDE2, PYROXD2, PHLDB3,
SMUG1, DNAJC4, ZNF454, YKT6, ZNF721, CAMK2G, B3GAT3, PTPN14, CTCF, SARM1, GRHPR, KIDINS220

Decreased expression (122):
- TMEM81 (transmembrane protein 81)
- CAMK2N2 (calcium/calmodulin dependent protein kinase II inhibitor 2)
- ZC2HC1A (zinc finger C2HC-type containing 1A)
- METTL24 (methyltransferase like 24)
- DNAH11 (dynein axonemal heavy chain 11)
- HOGA1 (4-hydroxy-2-oxoglutarate aldolase 1)
- CCDC183 (coiled-coil domain containing 183)
- INSL3 (insulin like 3)
- SLC39A6 (solute carrier family 39 member 6)
- POLH (DNA polymerase eta)
- FASTKD3 (FASTK mitochondrial RNA regulator 3)
- FAM86B2 (family with sequence similarity 86 member B2)
- FXYD2 (FXYD domain containing ion transport regulator 2)
- TMEM45B (transmembrane protein 45B)
- TMEM171 (transmembrane protein 171)
- TMEM86A (transmembrane protein 86A)
- DDX4 (DEAD-box helicase 4)
- RLN1 (relaxin 1)
- NUTM2A (NUT family member 2A)
- HCRTR2 (hypocretin receptor 2)
- ADAD2 (adenosine deaminase domain containing 2)
- RSPH4A (radial spoke head component 4A)
- LTB (lymphotoxin beta)
- CCR9 (C-C motif chemokine receptor 9)
- FAM186B (family with sequence similarity 186 member B)
- ACTA1 (actin alpha 1, skeletal muscle)
- OR8D4 (olfactory receptor family 8 subfamily D member 4)
- AMBP (alpha-1-microglobulin/bikunin precursor)
- SLC22A16 (solute carrier family 22 member 16)
- LOX (lysyl oxidase)
- NDRG1 (N-myc downstream regulated 1)
- ENPP3 (ectonucleotide pyrophosphatase/phosphodiesterase 3)
- NOTO (notochord homeobox)
- SLC5A1 (solute carrier family 5 member 1)
- DUSP15 (dual specificity phosphatase 15)
- TEKTL1 (tektin like 1)
- NTSR1 (neurotensin receptor 1)
- HCRT (hypocretin neuropeptide precursor)
- EBF2 (EBF transcription factor 2)
- ORM2 (orosomucoid 2)
- DAW1 (dynein assembly factor with WD repeats 1)
- CTXN2 (cortexin 2)
- SOD3 (superoxide dismutase 3)
- PAPOLB (poly(A) polymerase beta)
- GP1BB (glycoprotein Ib platelet subunit beta)
- HSD17B1 (hydroxysteroid 17-beta dehydrogenase 1)
- STAB2 (stabilin 2)
- ERCC5 (ERCC excision repair 5, endonuclease)
- CLIC5 (CLIC family member 5)
- FASTK (Fas activated serine/threonine kinase)
- GDPD5 (glycerophosphodiester phosphodiesterase domain containing 5)
- CIAO1 (cytosolic iron-sulfur assembly component 1)
- GIPC2 (GIPC PDZ domain containing family member 2)
- HELZ (helicase with zinc finger)
- UBE2W (ubiquitin conjugating enzyme E2 W)
- SH3D19 (SH3 domain containing 19)
- CPEB2 (cytoplasmic polyadenylation element binding protein 2)
- VWCE (von Willebrand factor C and EGF domains)
- APOBEC3C (apolipoprotein B mRNA editing enzyme catalytic subunit 3C)
- AKR1C1 (aldo-keto reductase family 1 member C1)
- JADE1 (jade family PHD finger 1)
- ATP1B1 (ATPase Na+/K+ transporting subunit beta 1)
- CTTNBP2 (cortactin binding protein 2)
- MAP2K6 (mitogen-activated protein kinase kinase 6)
- TIGD6 (tigger transposable element derived 6)
- R3HCC1L (R3H domain and coiled-coil containing 1 like)
- TSPAN33 (tetraspanin 33)
- PRKAG2 (protein kinase AMP-activated non-catalytic subunit gamma 2)
- RIOX1 (ribosomal oxygenase 1)
- OTOG (otogelin)
- DHX58 (DExH-box helicase 58)
- SMYD5 (SMYD family member 5)
- TSTD1 (thiosulfate sulfurtransferase like domain containing 1)
- TSLIG1 (tRNA splicing ligase complex subunit 1)
- ACSL6 (acyl-CoA synthetase long chain family member 6)
- SYNPO (synaptopodin)
- MYO7A (myosin VIIA)
- HSPA9 (heat shock protein family A (Hsp70) member 9)
- SAXO2 (stabilizer of axonemal microtubules 2)
- FAM178B (family with sequence similarity 178 member B)
- C19orf81 (chromosome 19 open reading frame 81)
- CFAP61 (cilia and flagella associated protein 61)
- TMEM200C (transmembrane protein 200C)
- SPOP (speckle type BTB/POZ protein)
- RSU1 (Ras suppressor protein 1)
- MMADHC (metabolism of cobalamin associated D)
- C19orf53 (chromosome 19 open reading frame 53)
- ZNF624 (zinc finger protein 624)
- SH3GL2 (SH3 domain containing GRB2 like 2, endophilin A1)
- HCN3 (hyperpolarization activated cyclic nucleotide gated potassium channel 3)
- UST (uronyl 2-sulfotransferase)
- PSMB7 (proteasome 20S subunit beta 7)
- HDAC2 (histone deacetylase 2)
- F13A1 (coagulation factor XIII A chain)
- ACSL4 (acyl-CoA synthetase long chain family member 4)
- APLP2 (amyloid beta precursor like protein 2)
- PSMD2 (proteasome 26S subunit ubiquitin receptor, non-ATPase 2)
- MRM3 (mitochondrial rRNA methyltransferase 3)
- KIAA1549L (KIAA1549 like)
- C6orf163 (chromosome 6 open reading frame 163)
- BEAN1 (brain expressed associated with NEDD4 1)
- APBB1 (amyloid beta precursor protein binding family B member 1)
- SLC34A2 (solute carrier family 34 member 2)
- TSLP (thymic stromal lymphopoietin)
- HACL1 (2-hydroxyacyl-CoA lyase 1)
- RAB6A (RAB6A, member RAS oncogene family)
- MISO1 (mitochondrial inner membrane subdomain organizer 1)
- CSRP1 (cysteine and glycine rich protein 1)
- UBE2Q1 (ubiquitin conjugating enzyme E2 Q1)
- DEPDC1 (DEP domain containing 1)
- FGF11 (fibroblast growth factor 11)
- SLC25A32 (solute carrier family 25 member 32)
- NUDCD1 (NudC domain containing 1)
- GULP1 (GULP PTB domain containing engulfment adaptor 1)
- C1orf226 (chromosome 1 open reading frame 226)
- MARF1 (meiosis regulator and mRNA stability factor 1)
- WDR82 (WD repeat domain 82)
- ADCYAP1R1 (ADCYAP receptor type I)
- SUMF2 (sulfatase modifying factor 2)
- TRAPPC8 (trafficking protein particle complex subunit 8)
- ABCB8 (ATP binding cassette subfamily B member 8)
- CCDC59 (coiled-coil domain containing 59)
